Bisoprolol (hemifumarate)_SW 900
Homo sapiens, Harmonizome dataset Tahoe Therapeutics Tahoe 100M Perturbation Atlas

Bisoprolol (hemifumarate) perturbation in SW 900 cell line (Tahoe Therapeutics)

Set type: drug perturbation
Association: gene-drug perturbation associations by differential expression of gene following drug perturbation
Measurement: gene expression by RNA-seq

Increased expression (100):
ASPH, ITGA2, DCBLD2, VCL, FNDC3B, MYH9, TMEM156, HIF1A, FN1, ZC3HAV1, SMAD3, SEPTIN9, NRIP1, ITGA3, FLNA, LRMDA, HSP90AA1, STAT1, ITGA1, HMGA2, PELO, ANKRD11, MAP1B, GRB10, TOP1,
WWTR1, SPRED2, FAT1, CAPN2, B4GALT5, IFI16, OSMR, PHC2, MLPH, PITPNC1, PARP14, LTBP1, WDR1, PTK2, NTN4, EGR1, SLC20A1, NPAS2, HPCAL1, TFPI, ELL2, IMMP2L, NAMPT, SVIL, HSPA8,
SHB, ABCA1, SPRED1, AHNAK, CCND1, DHRS3, AHNAK2, ACTN4, PLCB1, ST3GAL1, RIGI, RNF213, GBE1, KLHL5, SFRP1, IL6ST, CDH11, DUSP6, S100A10, RAD51B, DNAH14, ITGB5, DDX5, OASL, USP12,
CAB39, IFI44L, ATXN1, TNNC1, EEF1A1, STK24, CORO1C, SLC35F3, PGAM4, PLAUR, VCAN, ACTN1, LRP5, CTNNA1, FHIT, SSH1, H1-0, GPAT3, TENM4, SDK1, PXMP2, PARP4, NRG1, DNMBP, RUNX1

Decreased expression (100):
- HSP90B1 (heat shock protein 90 beta family member 1)
- PTMA (prothymosin alpha)
- CYP1B1 (cytochrome P450 family 1 subfamily B member 1)
- CANX (calnexin)
- P4HB (prolyl 4-hydroxylase subunit beta)
- PTGS2 (prostaglandin-endoperoxide synthase 2)
- HSPA5 (heat shock protein family A (Hsp70) member 5)
- GAPDH (glyceraldehyde-3-phosphate dehydrogenase)
- FTL (ferritin light chain)
- TMSB10 (thymosin beta 10)
- NDRG1 (N-myc downstream regulated 1)
- GOLGA4 (golgin A4)
- P4HA1 (prolyl 4-hydroxylase subunit alpha 1)
- MT2A (metallothionein 2A)
- RBPJ (recombination signal binding protein for immunoglobulin kappa J region)
- PABPC1 (poly(A) binding protein cytoplasmic 1)
- TPR (translocated promoter region, nuclear basket protein)
- COPA (coat protein complex I subunit alpha)
- ZCCHC7 (zinc finger CCHC-type containing 7)
- MRPS6 (mitochondrial ribosomal protein S6)
- RPS6 (ribosomal protein S6)
- HERC4 (HECT and RLD domain containing E3 ubiquitin protein ligase 4)
- SOS1 (SOS Ras/Rac guanine nucleotide exchange factor 1)
- AKAP9 (A-kinase anchoring protein 9)
- TTC3 (tetratricopeptide repeat domain 3)
- VIM (vimentin)
- BIRC6 (baculoviral IAP repeat containing 6)
- CALR (calreticulin)
- SEC31A (SEC31 homolog A, COPII component)
- SUCO (SUN domain containing ossification factor)
- ASH1L (ASH1 like histone lysine methyltransferase)
- TXNIP (thioredoxin interacting protein)
- ACBD3 (acyl-CoA binding domain containing 3)
- B2M (beta-2-microglobulin)
- ERO1A (endoplasmic reticulum oxidoreductase 1 alpha)
- GFPT1 (glutamine--fructose-6-phosphate transaminase 1)
- SPDYA (speedy/RINGO cell cycle regulator family member A)
- CD109 (CD109 molecule)
- RPS3 (ribosomal protein S3)
- PRRC2C (proline rich coiled-coil 2C)
- RBM25 (RNA binding motif protein 25)
- RPL31 (ribosomal protein L31)
- RICTOR (RPTOR independent companion of MTOR complex 2)
- MTDH (metadherin)
- ARID4B (AT-rich interaction domain 4B)
- COG5 (component of oligomeric golgi complex 5)
- CEP350 (centrosomal protein 350)
- HLA-B (major histocompatibility complex, class I, B)
- ZFP36L1 (ZFP36 like 1 zinc finger CCCH-type)
- LMNA (lamin A/C)
- NKTR (natural killer cell triggering receptor)
- ENO2 (enolase 2)
- TMEM165 (transmembrane protein 165)
- AP3B1 (adaptor related protein complex 3 subunit beta 1)
- GLIS3 (GLIS family zinc finger 3)
- ABL2 (ABL proto-oncogene 2, non-receptor tyrosine kinase)
- HILPDA (hypoxia inducible lipid droplet associated)
- RPS19 (ribosomal protein S19)
- KTN1 (kinectin 1)
- S100A6 (S100 calcium binding protein A6)
- RAI14 (retinoic acid induced 14)
- SOD2 (superoxide dismutase 2)
- NPM1 (nucleophosmin 1)
- VEGFA (vascular endothelial growth factor A)
- RAB6A (RAB6A, member RAS oncogene family)
- NOP58 (NOP58 ribonucleoprotein)
- RPS27 (ribosomal protein S27)
- RPL35A (ribosomal protein L35a)
- PDIA3 (protein disulfide isomerase family A member 3)
- HMGB3 (high mobility group box 3)
- RALGPS2 (Ral GEF with PH domain and SH3 binding motif 2)
- SRP54 (signal recognition particle 54)
- SEC23A (SEC23 homolog A, COPII component)
- RPL37A (ribosomal protein L37a)
- RPL9 (ribosomal protein L9)
- RPL26 (ribosomal protein L26)
- RPL11 (ribosomal protein L11)
- SCD (stearoyl-CoA desaturase)
- HNRNPH1 (heterogeneous nuclear ribonucleoprotein H1)
- ANKIB1 (ankyrin repeat and IBR domain containing 1)
- USP34 (ubiquitin specific peptidase 34)
- HDGF (heparin binding growth factor)
- BRWD1 (bromodomain and WD repeat domain containing 1)
- RACK1 (receptor for activated C kinase 1)
- PLOD2 (procollagen-lysine,2-oxoglutarate 5-dioxygenase 2)
- COG6 (component of oligomeric golgi complex 6)
- MON2 (MON2 regulator of endosome-to-Golgi trafficking)
- RPS8 (ribosomal protein S8)
- TMF1 (TATA element modulatory factor 1)
- INSIG2 (insulin induced gene 2)
- GCC2 (GRIP and coiled-coil domain containing 2)
- FOS (Fos proto-oncogene, AP-1 transcription factor subunit)
- BASP1 (brain abundant membrane attached signal protein 1)
- ANKRD28 (ankyrin repeat domain 28)
- BLZF1 (basic leucine zipper nuclear factor 1)
- MBD5 (methyl-CpG binding domain protein 5)
- KMT2C (lysine methyltransferase 2C)
- CALU (calumenin)
- TOMM20 (translocase of outer mitochondrial membrane 20)
- RPS12 (ribosomal protein S12)
